ZNHIT6
Homo sapiens, CM4AI KOLF21J CRISPRi Gene Perturbation Atlas, Harmonizome

Up-regulated genes (602):
PITPNM1, TNIK, SCX, ABITRAM, PRR3, DUSP5, SH3BP5, LINGO2, JRK, ANKRD45, BCL7B, VPS11, FAM110A, TMOD2, HAS2, KCNK7, E2F3, ESS2, CCDC170, GSDMB, PCDHA5, PXK, TGFB2, ERCC5, FANCF,
PLEKHN1, PJA1, CELF2, RGS12, CACNG5, PEA15, PIDD1, TMEM121B, ATP2C2, DYM, ASB8, ZIK1, GPR156, SUPT3H, MED11, TBC1D23, ROBO3, GNG3, SBSPON, ZNF382, IL1RAPL2, LMNB1, RNFT1, SFRP4, WDR19,
STK24, IGFBPL1, TFPI, CA5B, SP4, KBTBD6, LIPE, LRRTM2, CAPN2, TSC22D4, H3C4, MSRB1, NOXA1, FSIP2, ZNF34, RBL1, ADCY7, DAPP1, CXCL5, DDX42, OSMR, STAC3, KIFC2, MEGF10-DT, NECTIN4,
RNASEH2A, CACNA1E, RASD2, ZNF572, SNAI3, GZF1, CACNB3, SPATA6L, LGALS1, G6PD, APP, COL5A1, F2RL1, H2BC15, TMEM134, XKR7, PLEKHH3, GFPT1, CDK9, SMYD2, CDC50B, LHCGR, ADAMTS4, SLC31A1, NRXN2,
ZNF775, COL13A1, PBXIP1, MYBL2, RGL2, ZNF550, ANKRA2, CDK5R1, GNPTAB, LYST, ADAM21, EDDM3A, GRAMD2A, APC, HGSNAT, CASKIN1, DNAJC12, ENAH, PDCL3, EIF4EBP3, TUBB4A, VPS9D1, ZNF571, TMEM17, PUDP,
RASEF, ILDR2, FBXO24, NME7, MAD2L2, JMJD4, DNASE1L1, HSPA1A, LIN7B, PLEKHO2, RHOD, CFAP70, DEPDC7, MTF1, PPARA, ECSCR, FOXK1, DZANK1, SLC27A2, ANO7, UQCC6, CBLC, IFT70A, RAPGEF1, WHR1,
HSPA12B, PPP1R15B, ZNF620, FBXW12, MUC16, NCAM2, GAB3, PAFAH2, TSPAN31, CTBS, NAALAD2, TYSND1, EEF1A2, ZNF883, SLC6A11, MFAP3, EFCAB10, RNF144B, TEX52, ABI1, DPPA3, HSD17B3, BHMT, ZFYVE1, SLC10A3,
SLC27A6, PLK2, CIAO3, SAYSD1, RGS20, GRK4, MAN1B1, HPCAL1, UNC13D, PF4, TMEM130, LRFN1, TMEM272, GNAI3, CBLN1, VCP, FGF23, SLC7A9, TRIM21, CCDC106, URGCP, HMCES, TMEM128, CSRP1, ACTN3,
HS3ST3B1, IL17RB, CCDC15, JMJD7, CMKLR1, ZNF438, CCDC192, IQANK1, TECR, APLP2, CNNM3, SCN11A, CCDC191, TSHR, TMPRSS11E, TRIM54, FXYD7, RAB39B, S1PR2, EML3, GSDME, ALDH5A1, STEEP1, WDCP, CUEDC1,
DOK5, SLC25A3, NDST2, ATAD3A, MED13L, BBS10, XYLT2, CIB1, TRAF1, CCSER1, KMO, TXK, CDC42BPG, ENPEP, SMOX, CA2, H3C8, ASB13, FAAH, ATP6V1G2, RRP1, NOSTRIN, WDR13, SPIN2B, NEURL4,
NOC3L, P3H3, SEMA4C, NTF3, SLC29A3, ART5, BEND3, CNKSR3, ARL4D, ITPRIPL2, SPINK2, FBXO38, PCDHGA10, C6orf58, SLC1A2, SPATA18, ETFA, SLC60A1, CDC37L1, LDLRAP1, ST8SIA5, SLC25A25, KLF11, ADAMTS17, OIP5,
FAHD2A, ASXL3, FAM209B, TTLL6, ALKBH1, MSH2, DBNL, CFAP410, TAPT1, AJAP1, VSTM5, RNF130, SLC16A3, PPARGC1A, AP1S2, L1TD1, SSH3, SEC14L4, CNTNAP3C, SLC37A4, ACP3, SMIM3, RAB4B, GLRX2, CHRDL2,
SNX19, RPS11, RBP5, GP6, TAF13, NSMCE3, CFAP77, CCDC120, ANXA3, H2AC7, HMGCL, SIRT4, ZNF385D, LEFTY1, KCNK1, GPR37, RSF1, COL9A1, MBNL2, ACAP3, GCC2, ZNF470, TUBB4B, IFI27, TMEM42,
DCK, GADD45G, ALKAL2, CLSTN2, NUP58, ZNF473, INPP1, SMN2, TRAPPC14, C6orf118, ADPRHL1, ZNF816, ADRA1D, SLFN5, BRDT, CASP6, C12orf42, CYTIP, MORN4, LRP2, KCNK17, HNF1B, RABAC1, CSMD3, RNF2,
NFASC, CMTM3, AFF1, SLC39A3, ZNF518B, EHD2, SEC22B, CCDC137, UAP1L1, DVL1, ATP2B2, USP21, ACOT2, PLXNA2, BCLAF3, TADA2B, TP53RK, RBSN, PSMC3, SLCO4C1, BEX2, SLC25A27, FAM47E, MAP6D1, ACSM6,
STARD10, PCDHGA4, MSS51, GMPPA, IFI35, ADGRG3, PERP, PLEKHA2, ZNF287, CTNNA1, TMEM170B, MCMDC2, POMZP3, AP4E1, NFKBIZ, PPP1R42, CCNJ, DYNC2LI1, SRSF12, TMEM37, P2RX4, NOD1, HTRA1, TM2D2, NCAN,
FBXO42, STK32B, DNAAF3, KAT2B, FASTKD1, CIMAP3, CCDC142, SLC43A3, CNOT6L, INTS6L, ZNF860, DNAJC30, MT1E, H2AC13, RNF220, MTFR1, KLRB1, HAPLN4, TRPM6, PROCR, ZNF300, OPRD1, CLEC4G, PLA2G7, KIAA1549L,
DDX4, PER2, HYCC2, MAP4K2, PHKA1, ACOT1, SYVN1, CILK1, ENO4, MYCBPAP, FBXW5, TDRD12, RBBP5, CEP152, SCML1, TLDC2, C4orf33, SEC14L5, ALDOC, C1orf210, NBPF10, MEGF6, BBS5, MAPDA, ZNF234,
C4orf36, DDX47, CCDC28B, SNTA1, MICOS13, C5orf22, SPIN2A, CSTA, MGST2, CLEC7A, SYT13, LSM8, RDH13, FUBP3, CLDN4, USH2A, TMEM204, PMM1, CCDC51, RNF212B, IFT172, SLC52A3, TNRC18, MYD88, SPATA25,
FOSL1, C17orf107, DDHD2, LHFPL1, KIRREL3, ENOX1, HEMK1, FAM131B, NPIPB6, SYNM, CDK2, RTL8B, DSCAML1, ATP2A3, ZNF414, GRK5, ZNF148, SLC10A4, MEGF8, COL17A1, EVC, SLITRK4, ACP4, STARD8, ST6GALNAC5,
NR1H3, KHDRBS2, MT1M, FBXL15, C1orf198, SIRPA, HSDL2, IFNLR1, TMEM238, KRT7, PRR4, MEIS3, OR6A2, PEX11A, TAF5L, NDRG4, MPHOSPH8, KLK10, NMNAT1, SUOX, AFG2B, CYB5R1, PCDHGA1, SMAD6, INTS7,
SPMIP5, SYPL1, SGSM2, ZNF524, RASGEF1B, ADCY2, TAB3, ZBBX, VDR, SLCO1A2, SELENOV, NEK6, TMEM154, ZNF669, IQSEC3, SLC2A6, TRIM6, LRRC40, BOK, CAMK1, MYO5A, VAMP4, WBP2NL, LRRC17, PTGER4,
MRM1, KLC3, NUBPL, TSPYL2, DHRS12, APOA1, MED30, LIPT1, PXDNL, ARR3, NUDT22, NPY1R, C1orf116, PLEKHG2, SMC1B, MPI, DDX60, SGIP1, TM6SF2, CILP2, PKD1L3, CWF19L2, NTM, PACSIN3, DCX,
ASNSD1, DNAJC14, BAIAP2L1, PTPRS, C13orf42, TRAF3IP2, BLZF1, PUM1, PRKD3, SGCB, CD83, C11orf98, LRRC8E, ANKLE1, PROX1, RUNDC1, SEMA5A, CHST6, JAG2, ABHD4, KLF13, ZNF16, C1orf216, SAXO6, LAMB2,
ABCA1, TP53TG5
